Organism: Mus musculus
Source: Enrichr library Gene Perturbations from GEO
Set type: genes differentially expressed after knockdown, knockout, mutation or overexpression of the named gene
Resource: http://www.ncbi.nlm.nih.gov/geo/

Up-regulated or higher (332):
Isg20, Selenop, Penk, P2ry12, Mtus1, Krt17, Igfbp1, Pdlim2, Gabrb1, Bbc3, Serping1, Alcam, Cdkn2b, Galnt12, F3, Cldn23, Ndrg1, C1qc, Proca1, Mbp, Vit, Scgb3a2, S100a14, Fabp7, Urah,
Col17a1, Kcnt2, Syt13, Slc39a2, Nefm, Pisd-ps3, Syt4, Ifit3, S100a5, Mgst1, Epha5, H2-T11-ps, Sox2, Fstl5, Serpinb5, Wnt10a, Esm1, Upk3bl, Best2, Fam43a, Cxcl13, Ap1s3, Fap, Zfp619, Brinp3,
Vip, Barx2, Bdh2, Pygl, Asprv1, Ccnb3, Shox2, Khk, Medag, Mpeg1, Robo2, Pcdh8, Kcne4, Tns4, Blnk, Tcim, Col9a1, C1ra, Plin2, Lgals3, Cda, Sostdc1, Apoe, Afap1l2, Rbm46,
Gap43, Ube2ql1, Ddit4, Gstm2, Celf4, C3ar1, Nherf1, H2bc21, Pmaip1, Cpa6, Fst, Cd52, Pacsin1, Grhl3, Efemp1, Spp1, Srpx, Prx, Sned1, Mal, Cntn3, Fcrl2, Itgb8, Gbp10, Scara3,
Lrrtm3, Adamts18, Xdh, Ccl19, Ckb, Serpine1, Lrrn3, Iqank1, Vsig8, Eppk1, Lrrc34, Stmn3, A130012E19Rik, Arsj, Ebf1, Hs3st5, C430003N24Rik, Tmprss13, 5430421F17Rik, Flrt3, Krt14, C1rb, Klk8, Chst11, Egln3,
Arhgap20, Trim29, Pkdcc, Vldlr, Gbp6, Iigp1, C1qtnf3, Npr3, Gt(ROSA)26Sor, Ppp1r14c, Ldb2, Scg2, Serpinb6b, Tbx18, Grp, Ly6g6e, Fads2b, Insyn2b, Ddit4l, Aldh1a7, Gbp8, C1qa, B230114P17Rik, Plac9, Rassf10,
Zfp64, Tbx22, Rspo1, A2m, Ramp1, Arhgap6, Wdr86, Egr2, Slitrk1, Cyp2w1, Anxa3, Crabp1, Mpped2, Cpne8, Colec10, Mrgprf, Helz2, Gpr15lg, Islr2, Pkp1, Krt6a, Slamf9, Lum, Dcc, Mgst2,
Nefl, S100a16, Lin7a, Qdpr, Cyp2j6, Cytl1, Lilrb4a, Tacstd2, Ccn3, Cd83, Plek2, Bnipl, Sat1, Gjb6, Fas, Xist, Exph5, S100a6, Col4a5, Emp3, Aldh1a1, Grm3, A330001L22Rik, Barx1, Cd34,
Ndrg4, Maf, Mpz, 6330417A16Rik, Nectin4, Gpr34, Slc2a9, Ifitm3, Dsg1a, 3830403N18Rik, S100a4, Adamdec1, Tmc4, C1qb, Slitrk6, Col4a6, Krtdap, Gal, Junb, B930025B16Rik, Bhlhe22, Pdgfc, Rhov, Cldn8, Kcne3,
Pir, Hsd17b11, Maob, Abi3bp, Wnk4, Egr1, Pof1b, Lpl, C1qtnf2, Hhip, Ccl11, Gdf10, Adgrb3, Plac8, A230058F20Rik, AU021092, Cpm, Kcna1, Ppp1r3b, Ppfia2, Tec, Sncg, Dmkn, 5830443J22Rik, Cd9,
Dmrta2, Sema3d, Ctsh, Stmn2, 6030407O03Rik, Crip1, Pthlh, Cnmd, Gm11627, Plekha2, Mag, Ramp2, Ly6d, Rgs17, Nr2f1, Phlda3, Serpinb1b, Il1rapl1, Egfl8, Scube3, Pon3, Vstm5, Gdnf, Hexb, Gjb2,
2810043O03Rik, Higd1c, Mal2, 2900073C17Rik, Ctss, Nalcn, Atp12a, Calml3, Smco3, Apoc1, H2-T23, Ccl3, Htra1, Fah, Matn2, Avpr1a, Cracdl, Fam162b, C1s1, Prph, D630033O11Rik, Lgals7, Rprm, Dsc2, Dpyd,
Emx2, Mims2, Slc2a1, Ppl, AI593442, Thy1, Edn2, Esrp1, Itgb3, Ifitm1, Cyb561, AI844685, Zfp804a, Fgfbp1, Mirlet7d, Mdfic, Calml4, BC028528, Krt7, Scara5, Smad2, Enpp2, Shisa3, Egr3, Ch25h,
Vtn, Colec12, Irf6, Ndrg2, Tyrobp, Rfx8, H2-Ab1

Down-regulated or lower (268):
2310002L09Rik, 2900092D14Rik, 5033430I15Rik, 5430421B17, 5930403N24Rik, 6230424C14Rik, A930003A15Rik, Ablim3, Ache, Actn3, Adamts20, Adamts8, Adamtsl3, Adrb1, Aldh1l2, Ampd1, Angptl1, Angptl7, Ankrd1, Aqp1, Aqp4, Arfgef3, Arhgap36, Asb4, Asb5,
Bnc1, Aspn, Atp1b4, B3galt2, Bco1, Bmp5, Bmper, Btnl9, C1qtnf7, Ca8, Cacna1s, Cacna2d1, Cacna2d3, Calcb, Calcr, Cap2, Casq1, Casq2, Ccdc141, Ccne1, Cdc6, Cdh4, Cep135, Chsy3, Cilp,
Cited1, Ckmt2, Cldn5, Clec1a, Clec4a2, Clec4a3, Clip1, Col11a1, Col19a1, Col22a1, Cpa3, Csrp3, Cxcl5, Cyp26b1, Cys1, Dact1, Dbx1, Dcx, Ddn, Ddx3y, Dkk4, Dmp1, Dner, Dock10, Dpt,
Dram1, Dusp3, E2f2, Eif2s3y, Epha4, Exo1, F13a1, Fabp4, Fat3, Fbln5, Fgf5, Fgf6, Fhl2, Fhod3, Fibin, Fli1, Frmd3, Fsd2, Fzd4, Fzd8, Gas2, Gata3, Gatm, Gbp7, Gja5,
Gpm6a, Gpr17, Grem1, H2az2, H3f3b, H4c2, Hacd1, Has3, Hdc, Hectd2os, Hs3st1, Hspb3, Hspb7, Ibsp, Ide, Igfbp3, Igtp, Il1rapl2, Il33, Ildr2, Iqcm, Iqgap2, Irgm2, Itga1, Itga4,
Itga8, Itga9, Jcad, Kbtbd8, Kcna5, Kctd12, Kera, Klhl13, Klhl40, Knl1, Lama4, Lamc1, Ldb3, Lifr, Limch1, Lmcd1, Lmod2, LOC100040601, Loxl2, Lpar1, Lsm8, Lyve1, Mamdc2, Map1b, Marchf11,
Mboat2, Meox1, Mfap4, Mlip, Mmrn1, Mn1, Mndal, Mns1, Mnx1, Moxd1, Mrc1, Msc, Mtr, Musk, Myf6, Myh8, Myl2, Myl9, Mylk4, Myom1, Naalad2, Nalf1, Nap1l2, Ndnf, Neb,
Negr1, Nfia, Nkd2, Nkx2-5, Nkx3-1, Nnat, Nnmt, Nolc1, Npnt, Nrap, Nrk, Ntmt2, Ogn, Omd, Padi2, Pakap, Pamr1, Pantr1, Pcdh18, Pcp4, Pcp4l1, Pde1a, Peg10, Pf4, Pgam2,
Pla2g7, Plac1, Plekhh1, Plppr4, Plscr2, Pnma8b, Pou3f3, Ppm1e, Ppp2r3a, Prkaa2, Prkg2, Prnp, Prokr2, Prom1, Prss35, Ptgir, Pwwp3b, Pygm, Rarres1, Rasl10a, Rgs7bp, Rps9, Rrm2, Rsad2, Ryr1,
Sacs, Cd36, Scn3b, Serpinb1a, Shisa2, Six1, Slc16a12, Slc25a18, Slc35f3, Smpx, Sulf2, Synpo2l, Sytl2, Taf2, Tbx15, Tceal7, Tcf15, Tecrl, Tfap2b, Tgfbi, Thbs2, Thbs4, Tlcd4, Tll2, Tmem132c,
Tmem169, Tmem204, Tmem255a, Tmem59l, Tnc, Tnnt3, Trdn, Trim54, Ttf2, Ttn, Uty, Vash2, Vegfd, Vgll2, Vgll3, Wnt16, Wnt5a, Xirp1

Gene set: Tgfbr2 knockout mouse GSE45968 sample 2026
Study: GSE45968
